Organism: Rattus norvegicus
Source: Enrichr library TG GATES 2020
Set type: genes differentially expressed in rat or human cells and tissues after a compound
Resource: https://toxico.nibiohn.go.jp/english/

Genes (71):
- Abcc8 (ATP binding cassette subfamily C member 8)
- Abhd3 (abhydrolase domain containing 3, phospholipase)
- Ablim3 (actin binding LIM protein family, member 3)
- Acat2 (acetyl-CoA acetyltransferase 2)
- Acsm2 (acyl-CoA synthetase medium-chain family member 2)
- Adh1c (alcohol dehydrogenase 1C (class I), gamma polypeptide)
- Adipor2 (adiponectin receptor 2)
- Akr1d1 (aldo-keto reductase family 1, member D1)
- Aldh1a1 (aldehyde dehydrogenase 1 family, member A1)
- Aldh1a7 (aldehyde dehydrogenase family 1, subfamily A7)
- Ano7 (anoctamin 7)
- Anxa3 (annexin A3)
- Aox1 (aldehyde oxidase 1)
- Apoa4 (apolipoprotein A4)
- Avpr1a (arginine vasopressin receptor 1A)
- Ca2 (carbonic anhydrase 2)
- Cd5l (Cd5 molecule-like)
- Cib2 (calcium and integrin binding family member 2)
- Clca2 (chloride channel accessory 2)
- Crem (cAMP responsive element modulator)
- Cxcl11 (C-X-C motif chemokine ligand 11)
- Cyp1a2 (cytochrome P450, family 1, subfamily a, polypeptide 2)
- Cyp3a23-3a1 (cytochrome P450, family 3, subfamily a, polypeptide 23-polypeptide 1)
- Dgkq (diacylglycerol kinase, theta)
- Elovl2 (ELOVL fatty acid elongase 2)
- Epcam (epithelial cell adhesion molecule)
- Fam13a (family with sequence similarity 13, member A)
- Fmo5 (flavin containing dimethylaniline monoxygenase 5)
- Foxo3 (forkhead box O3)
- Gsta3 (glutathione S-transferase alpha 3)
- Gstt1 (glutathione S-transferase theta 1)
- Hamp (hepcidin antimicrobial peptide)
- Hsd17b2 (hydroxysteroid (17-beta) dehydrogenase 2)
- Hsd17b7 (hydroxysteroid (17-beta) dehydrogenase 7)
- Hycc2 (hyccin PI4KA lipid kinase complex subunit 2)
- Idi1 (isopentenyl-diphosphate delta isomerase 1)
- Ifi44l (interferon-induced protein 44-like)
- Ifrd1 (interferon-related developmental regulator 1)
- Igtp (interferon gamma induced GTPase)
- Il33 (interleukin 33)
- Kdm7a (lysine demethylase 7A)
- Lancl1 (LanC like glutathione S-transferase 1)
- LOC100911030
- LOC100912093
- LOC501038
- Lox (lysyl oxidase)
- Lrp6 (LDL receptor related protein 6)
- Mfsd2a (MFSD2 lysolipid transporter A, lysophospholipid)
- Mrps33 (mitochondrial ribosomal protein S33)
- Nfat5 (nuclear factor of activated T-cells 5)
- Pabpn1 (poly(A) binding protein, nuclear 1)
- Pklr (pyruvate kinase L/R)
- Psmb10 (proteasome 20S subunit beta 10)
- R3hdm2 (R3H domain containing 2)
- Rbm39 (RNA binding motif protein 39)
- Rhbdf1 (rhomboid 5 homolog 1)
- Rtp4 (receptor (chemosensory) transporter protein 4)
- Sds (serine dehydratase)
- Slc17a3 (solute carrier family 17 member 3)
- Slc22a8 (solute carrier family 22 member 8)
- Sqle (squalene epoxidase)
- Sult2a6 (sulfotransferase family 2A, dehydroepiandrosterone (DHEA)-preferring, member 6)
- Tardbp (TAR DNA binding protein)
- Tfrc (transferrin receptor)
- Thoc5 (THO complex subunit 5)
- Tom1l2 (target of myb1 like 2 membrane trafficking protein)
- Ugt2b (UDP glycosyltransferase 2 family, polypeptide B)
- Ugt2b1 (UDP glucuronosyltransferase 2 family, polypeptide B1)
- Ugt2b34l1 (UDP glucuronosyltransferase 2 family, polypeptide B34 like 1)
- Zdhhc23 (zDHHC palmitoyltransferase 23)
- Zmym4 (zinc finger MYM-type containing 4)

Gene list: 14d TRZ
